MCF7 TOZASERTIB 10UM 24H
Homo sapiens, Enrichr library Sciplex Drug Perturbation Signatures 2025

Set type: genes differentially expressed after treatment with a drug or compound
Resource: https://jaspar.elixir.no/

Up-regulated or higher (499):
SMAD3, SLMAP, ZC3H7A, KIF3B, MDGA2, GOLGA3, GTF2I, STK24, GNA13, RPL19, SIN3A, PTPRK, UBE3D, CLDN4, FLNB, TNKS2, CCSER1, PCSK6, EZR, GTF3C3, GPD2, ANKRD17, MAST4, RPS3, KDM5B,
SNX29, SSBP2, PREX1, POC1B, TANC1, TRIM28, UBB, RNASE3, TAOK3, SRGAP1, LRP10, UBE2K, FAM174B, RPL28, MCC, B4GALT1, DNAJB6, UGDH, SHANK2, TTC7A, BCL2L1, DNAJB14, NIPBL, ACAP2, BIRC6,
FGF13, TNRC18, DDB2, BCAS3, ZFAND3, AP3S1, CPSF6, MYOF, RGS6, WDR59, PUM2, LYPD6B, THRB, JARID2, ZNF217, PSEN1, TRA2A, BASP1, GNA14, TPD52, ERGIC3, MPP7, PRKCA, ASTN2, TET2,
DCAF5, IGSF1, PPP1R13L, APOD, PCED1B, RNF103-CHMP3, ZC3HAV1, SYTL2, ECPAS, TMOD3, CSTPP1, ARF1, PKP4, RBPJ, SUSD6, NHS, MAVS, HDLBP, ADIPOR2, CPA6, FBXW11, RPS19, NOL9, INO80D, GALNT10,
ANK3, ARHGEF3, MICU1, BTBD1, CCDC186, RAPH1, SBNO1, NBEAL1, PTK2, ACBD3, PATJ, WIPF1, CD151, GSK3B, FYCO1, VEZT, ARL15, UVRAG, PTPN18, LURAP1L, IQSEC2, HMCN1, MYO9A, UBE2E1, SLCO3A1,
ZNFX1, TCF7L1, TM7SF2, REL, PERP, ENPEP, SCAF11, OLA1, RPL37, ARPC2, EXT1, NUMB, CDC42BPB, EXOC6B, SNX13, COX6C, SPATA20, KDM2A, DENND1B, RAB10, TOB1, TBC1D2B, MYO5C, PPM1D, SERINC5,
GNB1, LIN7A, ARHGAP24, MEIS1, TMEM64, ST6GALNAC2, ERC2, RPS10, MAP4K4, MGST1, NPAS3, ARID4B, LARP4B, SOS1, DCAF10, CUX1, TGFBR2, SUZ12, ZNF394, EFCAB14, ABTB2, ENSA, RPL27A, MBD5, ANXA4,
PTPRF, SAMD8, IKBIP, CDPF1, ATP2A3, CST3, LPGAT1, SUMF1, SARS2, UBE2D2, WWC2, MAML3, JUP, ITGB5, RNF115, SLC35B2, CASTOR2, CDS2, CDK7, CYRIB, ABCB9, RPL23A, ETF1, RPL15, KDM4B,
AFF4, UBAP2, KALRN, HS3ST3A1, RPL31, CSDE1, GRK4, PKN2, ANO10, GDF15, RPS23, YWHAZ, PSD3, DOCK7, IGF1R, SETD5, MTREX, RPS27L, ARHGAP10, CEMIP2, SLC4A7, OCLN, EIF3D, RALA, PHPT1,
LEPROT, EPHA4, RALGAPA1, RNF213, LGALS3, RASGEF1B, GRTP1, RAB3GAP1, CMYA5, INPP4B, AEBP2, CDC42BPA, TMEM135, PICALM, NALF1, SYNJ2, COL4A5, ABCA12, SDC4, ATXN7L1, LMX1B, PODXL, LRP5, RPS28, RNASE12,
VPS4B, GRINA, RC3H2, RSU1, PDZRN3, ACYP2, TBL1XR1, BMPR1B, OCIAD1, TUFT1, SLC13A3, GREB1L, RPLP2, HGS, THSD4, VPS13B, CORO1B, HSDL2, PAN3, TRPS1, SMIM14, CMBL, ENO1, STK4, KRTAP11-1,
PDCD4, IFI6, TBC1D9, MSL2, XKR6, DAAM1, WAPL, ATP5F1E, CDH18, ABAT, RNF130, CLPX, ZRANB3, ARIH1, FGD4, KMT5B, COBLL1, GGNBP2, SEPTIN9, ARFGEF1, VCL, XPO6, PPL, APPBP2, PAPSS2,
ZNF609, ZNF516, TPM4, DDX5, FAM168B, SEMA3C, ZER1, DENND1A, FOXO1, AKAP9, MED13, EPB41L1, WASL, KIF5B, CPEB2, CRACDL, HSPB1, TENM3, ATP2B1, YME1L1, PPP3CA, PPDPF, BLCAP, COX19, PRKCH,
CTBP2, MUSK, PRKCSH, CCNG1, BRD10, SCD, SEC62, SCFD1, ALCAM, MRPL13, CELF1, PACS1, CATSPERG, SYT1, IRS1, SPIRE1, FLOT2, CALCR, MPP2, ANP32A, MIDEAS, RPL30, MMP12, NACC2, IMMP2L,
PDE4D, BPTF, RC3H1, RPL10A, KPNA4, COL4A6, MBNL1, SCD5, ZNF721, TM7SF3, SFMBT2, LY6E, BTG1, ARID2, EPHA6, TOM1L2, ADNP, SUPT6H, SNX14, MED13L, PPM1G, RNF150, ZSWIM6, BABAM2, PTPRD,
SLC25A29, FMN1, ARHGEF12, SLC1A1, PARD3, CADM1, CAP1, GRB2, ASCC3, PPP1R12A, TSC22D2, CAPN9, ZBTB11, MAP2K1, PIGN, RDX, NCKAP5, AUH, PRKD2, ATG14, RPS21, FBXW7, MREG, MB21D2, FRYL,
BCAS1, EEF1A2, RPL13A, ELF2, ATP6V1C1, MALRD1, PTPRG, FBXO28, ZBTB4, GREB1, SCUBE2, LRBA, PFDN4, MLPH, SUCO, FUT8, KRT19, CLU, KIAA1217, RARA, KDM6A, KSR1, CDC14A, NFE2L1, MRTFA,
UBR5, PROC, COP1, GALNT15, SPTSSB, AKAP8L, KRT8, SPG7, BCL2, NOL10, POLH, HIBCH, BAG1, TLK1, DIP2B, ATXN2, LPIN1, PPP6R2, SLC6A14, ORC4, TMSB10, ATP8B1, TASOR2, ETFA, RUNX1,
OSBPL2, RAB1A, PPP2R3A, OSBPL9, KLHL5, STAT1, CUEDC1, YIPF3, MAPKAP1, RAD23B, SHROOM2, SIPA1L3, MAP4K3, RPS27, ATOSA, SULF2, ELP2, KIDINS220, DYRK1A, TAB2, YWHAE, RB1CC1, PRKCI, MLLT3, NEK1,
GLCCI1, GTF2IRD1, ARHGAP17, ABL1, ATXN1, ECE1, UBE2H, DLG5, EEIG1, MBOAT7, SNX4, LPP, WAC, WDFY3, STK38, PIK3CB, RPL9, RPL39, SLC71A2, SMAP1, TBC1D5, MDM2, SLTM, JAK1

Down-regulated or lower (498):
TRIM37, GPATCH8, ELK4, EZH2, USP40, TUFM, ZFP36L1, HP1BP3, MCM6, PDIA4, MKI67, ACACA, EGLN1, CARM1, PPA2, ANP32B, NCOR1, AMBRA1, PARP1, OSBPL10, KHSRP, HIF1A, LARGE1, ZMYND8, RPN1,
CENPK, CDC123, SUPT16H, TCF25, STYXL1, ATP2A2, SOCS4, NRP1, TAF15, BMPR2, SF3B3, ORC5, NSMCE2, ANLN, DTNA, DST, KIAA1958, CDR2, CLSPN, NOP56, PPP2R5E, ACTN1, RABGAP1, RFC2, TTC28,
BAZ1B, VKORC1L1, LAMP2, ARHGAP11B, TRIM27, KIAA0319L, STIP1, GPC6, TMBIM6, MPHOSPH8, ZNF106, APPL2, EXOC5, MYO1E, SLC31A1, TUBD1, PLCG1, DNAJC5, SCMH1, SPTAN1, GINS1, LNPEP, MPHOSPH9, GSPT1, NUP205,
GOLGB1, NDUFS4, FDPS, HIPK2, SCAMP2, DDAH1, SLC38A1, DHDDS, DHX9, ACTG1, RBM15, DENND4C, DHRS7B, ADCY1, SMC4, RAB3GAP2, MACROD1, CENPF, ADAR, PLK2, LUC7L, MYCBP2, USP14, SLC52A2, TCF12,
UNKL, SFXN5, GNA12, TCF7L2, LRP1B, EPS15, STIL, KIF4A, SOX4, CENPP, KPNB1, PDS5B, CHD4, XRCC2, BTN3A3, TIAL1, NUP62, SRRM2, SSR1, PPP1R12B, SF3B1, SLC25A1, EVL, PPIG, CBX5,
DGKH, SKA2, MACROD2, TPI1, PHLDA3, GLG1, CCDC150, UBC, SCARB2, GATA3, RALGPS2, LSM14A, LGR4, ZNF804B, COQ4, COX8A, PRRC2B, FANCA, MIS18BP1, CCDC125, ARID5B, USP8, PTPRS, HMGB1, FANCM,
SACK1H, UTRN, SPIDR, BRCA1, HELLS, BDP1, ESYT1, USP36, LLGL2, TACC1, LARP1, PPM1H, HS6ST3, RAPGEF1, SMC1A, ASPM, MGAT5, TPR, WDHD1, TCERG1, RGS17, EP400, MCM4, TEAD1, ERBB4,
PCMT1, MBTPS1, LONRF2, SLC16A6, NELFCD, HNRNPM, NRG3, TRAP1, CSE1L, PSMD2, RABL6, RMND1, ZNF654, ZNF638, BMPR1A, WWOX, MTFMT, CDK5RAP2, MYO10, DHTKD1, AK1, GSE1, CCAR1, CLIC1, SMCHD1,
ATP1B1, ENOSF1, RNF34, MAP3K20, NCAM2, SHTN1, POLE2, HSP90B1, EMP2, ECD, TIMELESS, CHLSN, AHI1, ATF7IP, ZNF124, KMT2A, MCCC2, MECOM, TP53BP1, AOPEP, GAPDH, NIPSNAP1, CAMTA1, LRP8, ELOF1,
EPS15L1, CACNG4, HOMER2, ATP5MC1, RAB30, KIF11, SLC27A3, DNMBP, INSIG1, NRCAM, POLE, VPS13A, RHPN2, CEP350, PBX3, NUP58, MYL12B, DSCAM, VMP1, H2AX, ATP5F1B, ANAPC16, TMEM178B, NT5C2, MAGT1,
GATAD2B, TTLL10, LMBR1, SLC7A1, TFF1, AGO2, GTF3C2, TRIP11, TOR1A, NVL, PRIM2, HCFC1, SERPINA3, RRP1B, TSPAN14, CHD6, RNF24, MARK3, ZNF611, DDOST, XPO1, NF1, GFRA1, SETD2, P4HB,
TNRC6C, HOOK2, IQGAP1, TIAM1, TXNRD1, BSG, CPLANE1, SFI1, SEZ6L2, PARD6B, RPL36A, HNRNPAB, TOP1, ANKS1B, THRAP3, MARF1, PKM, SLC44A1, NSD2, PITPNC1, GSTK1, TMEM131, PRRC2C, FZR1, KPNA2,
HUWE1, PHB1, NFE2L2, CMSS1, HSP90AB1, CALR, KYNU, FANCI, EMSY, ITPR2, KSR2, KRT18, SYNRG, MARK2, PXDN, INTS7, PSMA7, TMEM164, LRIF1, TOGARAM1, DLC1, SAMD1, POLA2, RFWD3, DBF4,
CADPS2, VSIG10, SMG1, HLCS, MAGI3, ERGIC1, SAPCD2, SPTBN1, DDX10, TPT1, RTN3, SRRM1, PSMG2, PRLR, NOTCH2, IGSF3, PMEPA1, BAZ1A, NOP58, HDAC8, PTPN11, MYL6, SNRNP70, ZC3H13, PA2G4,
SCLT1, SRBD1, HERC2, XPO4, NUSAP1, ABCC3, SDK1, EIF3I, SNW1, PRC1, PPP2R2D, NUP107, NR2F2, CYFIP1, FLNA, TANC2, DGKE, STARD13, LRRFIP1, SIDT1, MAN2A1, RTKN2, PRKDC, PCBP3, SMYD3,
HIBADH, DNMT1, CHD8, SLC9A2, TMCC1, BRIP1, CDT1, CLASP1, TGOLN2, H3-3B, EIF5B, TTC3, CENPN, SSH2, SLC1A5, ESRP1, MYO1D, CDV3, DIAPH3, NPDC1, AGTPBP1, SMURF1, SET, TTF2, NARS2,
DNAJA1, TK1, CREBBP, NPEPPS, PTBP3, HNRNPF, MACF1, SYCP2, USP11, PAXIP1, CTSD, BMP7, KDM3B, EYA3, SLC44A2, CRYBG1, ATAD2B, BRCA2, LIMS1, MTCL2, ATP1A4, MLLT10, DSPP, PSMC3, PDIA6,
RASA2, LRP11, NUCKS1, VCP, MAP3K3, SND1, APLP2, MYO19, XBP1, ERMP1, HNRNPLL, H1-10, MYBL1, GPRC5A, NR6A1, TMEM150C, TBC1D12, CEP128, MED15, GPR157, RAB33B, ITPRID2, PRKAG2, CELSR2, POTEF,
COL18A1, RNF149, NASP, FAM13B, GRHL2, MSH6, ATP6AP1, TOP2A, ESR1, CAPNS1, RAD51B, ZBTB35, TOP6BL, VTI1A, CCT7, ELAPOR1, AREG, ARHGAP35, SYNE2, ATAD2, RBPMS, NBPF10, UBL3, USP32, EIF4G1,
VAV3, RBL1, JMJD1C, CANX, ASH1L, TPX2, HNRNPU, IGF2R, FKBP5, TXN2, MLXIP, KIF14, CCNY, RPL3, ADGRG6, BUD23, USP1, MMS22L, CTNND2, PCNT, HIVEP3, DCAF7, N4BP2L2
